# LJP005 MCF7 24H-PF-477736-1.11

Organism: Homo sapiens
Source: Enrichr library LINCS L1000 Chem Pert
Set type: genes differentially expressed after treatment with a drug or compound
Resource: https://clue.io/

Up-regulated or higher (40):
- AQP3 (aquaporin 3 (Gill blood group))
- AREG (amphiregulin)
- ASPH (aspartate beta-hydroxylase)
- CADM1 (cell adhesion molecule 1)
- CCN2 (cellular communication network factor 2)
- CD46 (CD46 molecule)
- CD59 (CD59 molecule (CD59 blood group))
- CDKN1A (cyclin dependent kinase inhibitor 1A)
- CHMP6 (charged multivesicular body protein 6)
- CPE (carboxypeptidase E)
- DDB2 (damage specific DNA binding protein 2)
- DDIT4 (DNA damage inducible transcript 4)
- DKK1 (dickkopf Wnt signaling pathway inhibitor 1)
- DKK3 (dickkopf Wnt signaling pathway inhibitor 3)
- DNAJC12 (DnaJ heat shock protein family (Hsp40) member C12)
- EPHA2 (EPH receptor A2)
- FCGBP (Fc gamma binding protein)
- FN1 (fibronectin 1)
- FOSL1 (FOS like 1, AP-1 transcription factor subunit)
- GADD45A (growth arrest and DNA damage inducible alpha)
- H2AC6 (H2A clustered histone 6)
- HOXD1 (homeobox D1)
- ID1 (inhibitor of DNA binding 1)
- KRT18 (keratin 18)
- LIMCH1 (LIM and calponin homology domains 1)
- MAOA (monoamine oxidase A)
- NRP1 (neuropilin 1)
- NTS (neurotensin)
- PTGS2 (prostaglandin-endoperoxide synthase 2)
- RFX5 (regulatory factor X5)
- RPS27L (ribosomal protein S27 like)
- SAT1 (spermidine/spermine N1-acetyltransferase 1)
- SHC1 (SHC adaptor protein 1)
- SIK1 (salt inducible kinase 1)
- TBX3 (T-box transcription factor 3)
- TFAP2B (transcription factor AP-2 beta)
- TFPI2 (tissue factor pathway inhibitor 2)
- TM4SF1 (transmembrane 4 L six family member 1)
- TNFRSF10B (TNF receptor superfamily member 10b)
- ZMAT3 (zinc finger matrin-type 3)

Down-regulated or lower (39):
- ATAD2 (ATPase family AAA domain containing 2)
- CCNE2 (cyclin E2)
- CDC25A (cell division cycle 25A)
- CDC45 (cell division cycle 45)
- CDC6 (cell division cycle 6)
- CDC7 (cell division cycle 7)
- CENPU (centromere protein U)
- CXCL2 (C-X-C motif chemokine ligand 2)
- DSCC1 (DNA replication and sister chromatid cohesion 1)
- DTL (denticleless E3 ubiquitin protein ligase adapter)
- EGFR (epidermal growth factor receptor)
- EXO1 (exonuclease 1)
- EZH2 (enhancer of zeste 2 polycomb repressive complex 2 subunit)
- FEN1 (flap structure-specific endonuclease 1)
- FKBP14 (FKBP prolyl isomerase 14)
- GATM (glycine amidinotransferase)
- GINS1 (GINS complex subunit 1)
- GINS2 (GINS complex subunit 2)
- HELLS (helicase, lymphoid specific)
- ISOC1 (isochorismatase domain containing 1)
- KIF15 (kinesin family member 15)
- KLF2 (KLF transcription factor 2)
- LMNB1 (lamin B1)
- MCM10 (minichromosome maintenance 10 replication initiation factor)
- MELK (maternal embryonic leucine zipper kinase)
- NIBAN1 (niban apoptosis regulator 1)
- NPR3 (natriuretic peptide receptor 3)
- PARP2 (poly(ADP-ribose) polymerase 2)
- PBK (PDZ binding kinase)
- PLK4 (polo like kinase 4)
- POLE2 (DNA polymerase epsilon 2, accessory subunit)
- PROM1 (prominin 1)
- RAD51AP1 (RAD51 associated protein 1)
- RFC3 (replication factor C subunit 3)
- SHOX2 (SHOX homeobox 2)
- TIPIN (TIMELESS interacting protein)
- TMPO (thymopoietin)
- UBL3 (ubiquitin like 3)
- USP1 (ubiquitin specific peptidase 1)
